Gene set: Tubulin inhibitor 6_NCI-H460
Species: Homo sapiens
Database: Harmonizome dataset Tahoe Therapeutics Tahoe 100M Perturbation Atlas
Description: Tubulin inhibitor 6 perturbation in NCI-H460 cell line (Tahoe Therapeutics)
Set type: drug perturbation
Association: gene-drug perturbation associations by differential expression of gene following drug perturbation
Measurement: gene expression by RNA-seq

Increased expression (100):
- PDLIM5 (PDZ and LIM domain 5)
- HERC4 (HECT and RLD domain containing E3 ubiquitin protein ligase 4)
- HSP90B1 (heat shock protein 90 beta family member 1)
- DST (dystonin)
- KYNU (kynureninase)
- BZW1 (basic leucine zipper and W2 domains 1)
- SH3KBP1 (SH3 domain containing kinase binding protein 1)
- RASSF8 (Ras association domain family member 8)
- ACTG1 (actin gamma 1)
- CD109 (CD109 molecule)
- GBE1 (1,4-alpha-glucan branching enzyme 1)
- COL8A1 (collagen type VIII alpha 1 chain)
- SRGAP1 (SLIT-ROBO Rho GTPase activating protein 1)
- NR3C1 (nuclear receptor subfamily 3 group C member 1)
- SMAD2 (SMAD family member 2)
- PITPNC1 (phosphatidylinositol transfer protein cytoplasmic 1)
- ABL2 (ABL proto-oncogene 2, non-receptor tyrosine kinase)
- STC2 (stanniocalcin 2)
- FMNL2 (formin like 2)
- NFE2L2 (NFE2 like bZIP transcription factor 2)
- EEF1A1 (eukaryotic translation elongation factor 1 alpha 1)
- AGTPBP1 (ATP/GTP binding carboxypeptidase 1)
- ATP2B1 (ATPase plasma membrane Ca2+ transporting 1)
- NPAS2 (neuronal PAS domain protein 2)
- HNRNPA1 (heterogeneous nuclear ribonucleoprotein A1)
- MAP7 (microtubule associated protein 7)
- P3H2 (prolyl 3-hydroxylase 2)
- SMOC1 (SPARC related modular calcium binding 1)
- SPTBN1 (spectrin beta, non-erythrocytic 1)
- ESYT2 (extended synaptotagmin 2)
- AKAP13 (A-kinase anchoring protein 13)
- GDA (guanine deaminase)
- ZSWIM6 (zinc finger SWIM-type containing 6)
- DGKD (diacylglycerol kinase delta)
- DOCK4 (dedicator of cytokinesis 4)
- FNIP1 (folliculin interacting protein 1)
- EPB41L3 (erythrocyte membrane protein band 4.1 like 3)
- MYOF (myoferlin)
- INTS6 (integrator complex subunit 6)
- SAMD4A (sterile alpha motif domain containing 4A)
- EIF3A (eukaryotic translation initiation factor 3 subunit A)
- ATXN1 (ataxin 1)
- TPM3 (tropomyosin 3)
- NFAT5 (nuclear factor of activated T cells 5)
- GFPT1 (glutamine--fructose-6-phosphate transaminase 1)
- NRG1 (neuregulin 1)
- SQSTM1 (sequestosome 1)
- RASAL2 (RAS protein activator like 2)
- DCBLD2 (discoidin, CUB and LCCL domain containing 2)
- BMP6 (bone morphogenetic protein 6)
- ZEB2 (zinc finger E-box binding homeobox 2)
- EXT1 (exostosin glycosyltransferase 1)
- TIPARP (TCDD inducible poly(ADP-ribose) polymerase)
- GPRC5A (G protein-coupled receptor class C group 5 member A)
- LOC102724023 (glutamine amidotransferase class 1 domain containing 3B)
- MB21D2 (Mab-21 domain containing 2)
- RUNX1 (RUNX family transcription factor 1)
- FNDC3A (fibronectin type III domain containing 3A)
- ARIH1 (ariadne RBR E3 ubiquitin protein ligase 1)
- MACF1 (microtubule actin crosslinking factor 1)
- NIPA1 (NIPA magnesium transporter 1)
- EIF4B (eukaryotic translation initiation factor 4B)
- CTIF (cap binding complex dependent translation initiation factor)
- NFX1 (nuclear transcription factor, X-box binding 1)
- DLGAP4 (DLG associated protein 4)
- DSCAM (DS cell adhesion molecule)
- PPP1R15A (protein phosphatase 1 regulatory subunit 15A)
- P4HB (prolyl 4-hydroxylase subunit beta)
- MN1 (MN1 proto-oncogene, transcriptional regulator)
- KPNB1 (karyopherin subunit beta 1)
- PM20D1 (peptidase M20 domain containing 1)
- DNER (delta/notch like EGF repeat containing)
- CRTC3 (CREB regulated transcription coactivator 3)
- TBC1D8 (TBC1 domain family member 8)
- CREB3L2 (cAMP responsive element binding protein 3 like 2)
- TBXT (T-box transcription factor T)
- NR4A2 (nuclear receptor subfamily 4 group A member 2)
- NT5C2 (5'-nucleotidase, cytosolic II)
- LDHA (lactate dehydrogenase A)
- TENM2 (teneurin transmembrane protein 2)
- SEMA3C (semaphorin 3C)
- MYO10 (myosin X)
- ARRDC3 (arrestin domain containing 3)
- NTN4 (netrin 4)
- ARHGAP32 (Rho GTPase activating protein 32)
- PCBP2 (poly(rC) binding protein 2)
- CLIP1 (CAP-Gly domain containing linker protein 1)
- VAPA (VAMP associated protein A)
- SEPTIN9 (septin 9)
- SCFD1 (sec1 family domain containing 1)
- CUX1 (cut like homeobox 1)
- COPA (coat protein complex I subunit alpha)
- EZR (ezrin)
- GOLGB1 (golgin B1)
- ALPK2 (alpha kinase 2)
- COL4A5 (collagen type IV alpha 5 chain)
- SLC2A3 (solute carrier family 2 member 3)
- LRRFIP1 (LRR binding FLII interacting protein 1)
- SNCA (synuclein alpha)
- OGDH (oxoglutarate dehydrogenase)

Decreased expression (100):
- PDE4D (phosphodiesterase 4D)
- GAPDH (glyceraldehyde-3-phosphate dehydrogenase)
- FN1 (fibronectin 1)
- TMSB10 (thymosin beta 10)
- VIM (vimentin)
- HSPA5 (heat shock protein family A (Hsp70) member 5)
- RPS27A (ribosomal protein S27a)
- UBC (ubiquitin C)
- RPS24 (ribosomal protein S24)
- NALF1 (NALCN channel auxiliary factor 1)
- NAMPT (nicotinamide phosphoribosyltransferase)
- PTMA (prothymosin alpha)
- TM4SF1 (transmembrane 4 L six family member 1)
- TFPI2 (tissue factor pathway inhibitor 2)
- CD55 (CD55 molecule (Cromer blood group))
- FTL (ferritin light chain)
- PDE3A (phosphodiesterase 3A)
- RBMS3 (RNA binding motif single stranded interacting protein 3)
- TXNRD1 (thioredoxin reductase 1)
- PLCB1 (phospholipase C beta 1)
- EFNA5 (ephrin A5)
- SMYD3 (SET and MYND domain containing 3)
- SEMA3A (semaphorin 3A)
- RPS23 (ribosomal protein S23)
- NRCAM (neuronal cell adhesion molecule)
- RPLP1 (ribosomal protein lateral stalk subunit P1)
- TPT1 (tumor protein, translationally-controlled 1)
- EIF4A1 (eukaryotic translation initiation factor 4A1)
- SRGN (serglycin)
- GRAMD1B (GRAM domain containing 1B)
- SCD (stearoyl-CoA desaturase)
- RPL31 (ribosomal protein L31)
- RPL37A (ribosomal protein L37a)
- HSP90AB1 (heat shock protein 90 alpha family class B member 1)
- RPL12 (ribosomal protein L12)
- RPL23 (ribosomal protein L23)
- ZC3HAV1 (zinc finger CCCH-type containing, antiviral 1)
- GNAS (GNAS complex locus)
- ASPH (aspartate beta-hydroxylase)
- PDIA3 (protein disulfide isomerase family A member 3)
- NAP1L1 (nucleosome assembly protein 1 like 1)
- ITGB1 (integrin subunit beta 1)
- NUCKS1 (nuclear casein kinase and cyclin dependent kinase substrate 1)
- RPLP2 (ribosomal protein lateral stalk subunit P2)
- SERPINE2 (serpin family E member 2)
- SLC38A2 (solute carrier family 38 member 2)
- EEF2 (eukaryotic translation elongation factor 2)
- CDH11 (cadherin 11)
- MCL1 (MCL1 apoptosis regulator, BCL2 family member)
- NCKAP5 (NCK associated protein 5)
- SLC39A8 (solute carrier family 39 member 8)
- TGFBI (transforming growth factor beta induced)
- S100A10 (S100 calcium binding protein A10)
- PTGR1 (prostaglandin reductase 1)
- OSMR (oncostatin M receptor)
- WSB1 (WD repeat and SOCS box containing 1)
- PBX1 (PBX homeobox 1)
- TOP2A (DNA topoisomerase II alpha)
- MDM2 (MDM2 proto-oncogene)
- RPS29 (ribosomal protein S29)
- AGAP1 (ArfGAP with GTPase domain, ankyrin repeat and PH domain 1)
- RPL38 (ribosomal protein L38)
- RPL26 (ribosomal protein L26)
- TFPI (tissue factor pathway inhibitor)
- HNRNPA2B1 (heterogeneous nuclear ribonucleoprotein A2/B1)
- BCAS3 (BCAS3 microtubule associated cell migration factor)
- ARL6IP1 (ARL6 interacting reticulophagy regulator 1)
- RPL34 (ribosomal protein L34)
- SLC25A5 (solute carrier family 25 member 5)
- RPL9 (ribosomal protein L9)
- PKM (pyruvate kinase M1/2)
- PCBP3 (poly(rC) binding protein 3)
- RPS16 (ribosomal protein S16)
- RPS25 (ribosomal protein S25)
- CSGALNACT1 (chondroitin sulfate N-acetylgalactosaminyltransferase 1)
- NCOA7 (nuclear receptor coactivator 7)
- RPS21 (ribosomal protein S21)
- RPL32 (ribosomal protein L32)
- PRDX1 (peroxiredoxin 1)
- RPL28 (ribosomal protein L28)
- MFF (mitochondrial fission factor)
- EIF1 (eukaryotic translation initiation factor 1)
- CADM2 (cell adhesion molecule 2)
- ADGRD1 (adhesion G protein-coupled receptor D1)
- RPS15 (ribosomal protein S15)
- HNRNPU (heterogeneous nuclear ribonucleoprotein U)
- RBM39 (RNA binding motif protein 39)
- RPS5 (ribosomal protein S5)
- PRSS23 (serine protease 23)
- PAPSS2 (3'-phosphoadenosine 5'-phosphosulfate synthase 2)
- WARS1 (tryptophanyl-tRNA synthetase 1)
- SRPK2 (SRSF protein kinase 2)
- GNS (glucosamine (N-acetyl)-6-sulfatase)
- ZMYND8 (zinc finger MYND-type containing 8)
- AKR1C1 (aldo-keto reductase family 1 member C1)
- RTN4 (reticulon 4)
- POLR2A (RNA polymerase II subunit A)
- LAMB1 (laminin subunit beta 1)
- BLTP2 (bridge-like lipid transfer protein family member 2)
- RPL13A (ribosomal protein L13a)
